Silenced gene: C2orf68
Species: Homo sapiens
Database: CM4AI KOLF21J CRISPRi Gene Perturbation Atlas, Harmonizome

Up-regulated genes (251):
ABI2 ACP7 ADAMTS2 ADCY4 ADRB2 AKAP9 AKR7A3 ANXA6 ARMCX6 ARSJ ATMIN AWAT1 BIN2 BMX BPIFC BSPH1 BTNL9 C10orf67 C11orf86 C1orf167 C22orf31 C22orf42 C2orf80 CACNG3 CARNS1
CATSPER3 CCDC13 CCDC68 CCNB3 CCNP CD27 CD28 CDH10 CDH17 CFAP299 CIMIP2C CIMIP3 CLEC1A COL11A2 COQ10B CRTAM CSNK2A3 CTHRC1 CTNNBL1 CXCL14 CXCL2 CYP26A1 CYP27B1 DCST1 DEFB131B
DGCR6 DKK1 DLK1 DMTN DRD1 DTX4 EIF4E1B EIF6 EPCIP EQTN ERAP2 ERICH3 FAM151A FAM181B FAM221B FAM227B FAM237B FBXO47 FCMR FERMT3 FGF9 FOSL2 FPR1 GAB2 GALP
GCKR GFI1B GFRA3 GGN GNG8 GNS GOLGA8H GOLGA8O GRAPL GRIA2 GRIN3B GRP GSTT2B GTF2A2 GUCY1A1 HEATR9 HES2 HLA-DOA HPCA HSD17B12 HSF4 HTR1B IFT81 IL1R1 IL2RB
IMPG2 ITGA1 ITGAL ITIH5 IZUMO1 KCNE1 KCNJ8 KCNS1 KHDC1L KIF18B KIF19 KIF7 KIRREL3 KL KLF4 KLHL34 KLHL6 KLRF1 KLRK1 KNG1 KREMEN2 LAMB4 LAMP3 LCN12 LRP1
LRRC72 LTB LYG1 MAB21L2 MARCHF4 MATCAP2 MC1R MDFIC2 METAP1 MICALL2 MISP MORN5 MOV10L1 MUC13 MYH13 NANOGNB NANOS2 NANOS3 NDUFAF1 NEK5 NF1 NFAT5 NIM1K NIPAL4 NLRC3
NOBOX NOTCH2NLB NOTCH2NLR NPPA NR0B1 NUDT16L1 NUTM2B OASL OC90 OPALIN OR10A6 OR2AG2 OR2L2 OSTN OXER1 PARP15 PARP3 PATE4 PDE1B PDE6A PDZD9 PEX2 PITX3 PLCD4 PLS1
PML POSTN POU3F2 PPP1R3C PRR4 PRRX1 PTBP3 PVRIG REDIC1 REP15 RGPD6 RGS8 RHBDL2 RINT1 RNF113B RNF183 ROBO4 ROM1 RPP25 S100A14 SAMD5 SAXO5 SEL1L2 SERPINI2 SERTM1
SGCG SHC4 SIPA1L2 SLC22A16 SLC38A11 SLC5A8 SLC6A13 SLFN11 SMIM35 SMIM5 SNIP1 SNX31 SPI1 SPINT4 SPP2 SRPK2 SYNC TAS2R50 TBC1D28 TCAP TCHH TEX101 TEX29 TEX53 THBD
THEM5 THEM6 TIGD7 TLR7 TLR9 TM4SF20 TMED6 TNFRSF18 TNFRSF4 TNFRSF6B TNIP3 TNS4 TRADD TSGA10IP TUBGCP5 UPK1A USP24 VASN VAV1 VXN WDR62 WDR87 ZMYND10 ZNF467 ZNF74
ZNHIT1
